# BRD-K40175214_torin-1_MDAMB231_3_h_1.11_um

Organism: Homo sapiens
Source: Harmonizome dataset LINCS L1000 CMAP Signatures of Differentially Expressed Genes for Small Molecules
Set type: small molecule perturbation
Association: gene-small molecule associations by differential expression of gene following small molecule perturbation
Measurement: gene expression by L1000 assay

Increased expression (38):
1060P11.3 ADGRG6 ALCAM ARL4C AZGP1 BHLHE40 BMP6 BTG1 C2CD5 CD55 DUSP4 DUSP5 FOXO3 FXYD3 GADD45B IPO13 IRS2 ITIH5 JMJD1C LDLR LEF1 LMCD1 LRIG1 MEF2C MGP
MYC NLGN4X PDCD4 PDGFC PECAM1 PLAU PLCB4 PSAP QKI SEMA3C SFRP1 TGFBI TM4SF1

Decreased expression (25):
- RHOBTB3 (Rho related BTB domain containing 3)
- PRKAR2B (protein kinase cAMP-dependent type II regulatory subunit beta)
- ANO3 (anoctamin 3)
- RRAS2 (RAS related 2)
- SESN1 (sestrin 1)
- HSPH1 (heat shock protein family H (Hsp110) member 1)
- GBP1 (guanylate binding protein 1)
- FABP5 (fatty acid binding protein 5)
- LRRC17 (leucine rich repeat containing 17)
- CXCL14 (C-X-C motif chemokine ligand 14)
- CALD1 (caldesmon 1)
- DICER1 (dicer 1, ribonuclease III)
- IFITM2 (interferon induced transmembrane protein 2)
- DNAJC12 (DnaJ heat shock protein family (Hsp40) member C12)
- NRIP1 (nuclear receptor interacting protein 1)
- TRAF5 (TNF receptor associated factor 5)
- CDC25A (cell division cycle 25A)
- EED (embryonic ectoderm development)
- ZC3HAV1 (zinc finger CCCH-type containing, antiviral 1)
- BST2 (bone marrow stromal cell antigen 2)
- PIK3R1 (phosphoinositide-3-kinase regulatory subunit 1)
- JUN (Jun proto-oncogene, AP-1 transcription factor subunit)
- IFITM1 (interferon induced transmembrane protein 1)
- IGHM (immunoglobulin heavy constant mu)
- FAS (Fas cell surface death receptor)
